Organism: Homo sapiens
Source: Enrichr library LINCS L1000 Chem Pert Consensus Sigs
Set type: genes differentially expressed after treatment with a drug or compound
Resource: https://maayanlab.cloud/sigcom-lincs/#/Download

Up-regulated or higher (245):
PHF8, CCT8, AKAP9, CDK19, NEK2, DAPK1, BEX3, AGR2, PAMR1, CUL4B, PROM1, COL2A1, CAP2, UCP2, CCNB1, ATP2C1, UBE2C, SELENOP, UFC1, MAGED2, DIDO1, ARL6IP5, ERBB2, HSPA4, MDH1,
NUP133, HSPH1, BRD8, QPRT, CHORDC1, BAD, RARRES1, CACYBP, MTCH1, CDK1, MRPL18, COL4A5, PTTG1, KIAA0232, TOMM20, EIF3F, TGM2, ARFGEF1, HSPB1, NDUFA10, MYLIP, SCGB1A1, PTPRN2, PTOV1, DNAJA1,
CCNB2, GZMK, TGOLN2, RAB17, EIF2S3, ANKMY2, ZNF451, RNASE6, IL2RB, TNNT1, DAB2, ST13, BUB1, ZNF148, EFHD1, ATP5MC2, PAK4, SLC2A3, PCBD1, TOP2A, CGA, CITED2, AFF1, NUSAP1, KCNJ2,
NME4, CAMK2N1, TTK, HSPA8, FZD2, TTN, HSPA6, RACGAP1, PPID, DLGAP5, CRYAB, PIMREG, SERPINH1, COX15, DNAJB1, NCALD, ZMAT3, PLOD1, BASP1, EFCAB14, CCNG1, CXCL13, CKS2, MYL6B, DCP2,
YKT6, ASPM, GLUD1, LRPPRC, B4GAT1, IGBP1, HSP90AA1, COL4A6, OBSL1, CCDC28A, DENND1B, P4HA2, COBLL1, MAGEH1, AHSA1, KRT19, ATP6V1A, CRYZ, EFEMP1, VAMP8, RND3, CCNB1IP1, SNX3, BBX, DNAJB6,
GTF3C3, STAT6, GPC3, ABCC4, LMAN2L, HSPB8, BANF1, RHOBTB3, HMGB2, MLPH, DEPDC1, PDCD4, CKAP2, JMJD6, COPZ1, CLDN10, PTCH1, NUDT9, FTH1, BACE2, PLOD3, LETMD1, RBPJ, CENPF, GREB1,
COBL, CAPN6, VWA8, EIF4B, TBC1D4, PLK1, PFKM, SLC11A2, RSL1D1, STATH, SSB, PLXNB2, NME5, TARP, TP53, NCAPD2, KLHDC10, SPR, BIRC5, DSG2, ATG14, PCYOX1, DLK1, CPVL, C1QB,
ZKSCAN1, TPX2, CCT4, HPRT1, EPCAM, HSPE1, C1QA, PRUNE1, WWP2, TNNC1, AOC1, ENC1, NR2F2, BAG3, TNFSF13, GLUL, AUTS2, GZMA, COX7A2L, NFAT5, NNT, HSPA1A, HSPD1, SLIT2, GABARAPL1,
OLA1, MYBPC1, KIF20A, IK, KRT18, PIK3R3, DLG5, FAM171A1, HIGD2A, MME, KDELR1, NEDD4L, LY6E, ZBTB38, GALNT12, PPM1H, PSMD10, LXN, HSP90AB1, NIPSNAP1, ARL6IP1, ZMYND8, LITAF, LANCL2, ENPP2,
ATP9A, AURKA, HSPA4L, FAM8A1, RGS2, MAL, PUDP, ADGRG6, P4HA1, ERGIC3, TMEM100, HSP90B1, OGDHL, FXR1, ACSF2, MBOAT7, STIP1, RCN1, ADI1, SLC46A3

Down-regulated or lower (247):
ACADM, ACADVL, ADRB2, AKAP12, AKR1C1, AKR1C2, ALDH2, ALOX5, AMDHD2, AMIGO2, ANKLE2, ANKRD10, ANXA5, AREG, ARHGEF40, ASNS, ASPH, ASPN, ATF3, ATP6V0B, BICD2, BIRC2, BRCA1, CALML3, CALML5,
CCL2, CCL20, CCN3, CCNE2, CD36, CD55, CDC25A, CDC45, CDC6, CDC7, CDCA4, CDKN1A, CEACAM5, CEBPG, CENPU, CHAC1, COCH, COMP, CRY1, CSGALNACT2, CSTA, CXCL14, CXCL2, CXCL3, CXCL8,
CYP27B1, DCLK1, DDX21, DLX2, DNM3, DPH2, DTL, DUSP5, DUSP6, DUSP7, DYNLT1, EGR3, EIF4EBP1, EIF5, ELK3, ELOVL1, EMP1, EPHA2, EPS8, EREG, ETS2, EZH2, F2RL1, F3, FABP4,
FABP5, FGFBP1, FLG, FOSB, FOSL1, FTSJ1, GATM, GCH1, GEM, GINS2, GJB3, GLRX2, GOLGA8A, GREM1, GRIA2, GSTA4, GTPBP2, HBEGF, HHEX, HLA-B, HLA-DRA, HNRNPAB, HOPX, HSPA13, ID1,
ID2, ID4, IER2, IER3, IFI27, IFI44L, IL1A, IMPA2, INHBA, IRF7, ISG15, ISG20, JAG1, JCHAIN, JUN, JUNB, KHDRBS3, KLF10, KLF11, KLF2, KLF4, KLF6, KRT1, KRT16, KRT6A,
KRT6B, LDLR, LIF, LMCD1, LRRC15, MAP7D1, MAPK9, MCL1, MCM10, MCM3, MCM4, MCM6, MCUB, MGAT2, MMD, MMP1, MPZL2, MSX1, MT1X, MT2A, MX1, MX2, MYBL2, MYC, NAMPT,
NFKBIA, NID1, NIT1, NTRK2, NXT1, OAS3, PAFAH1B3, PAQR4, PCK2, PCP4, PDGFD, PEA15, PHLDA1, PHLDA2, PIM1, PLAT, PLAUR, PLXNC1, PMEPA1, PNP, POLD4, POLE, POLE2, PRIM1, PRKAR2B,
PRSS3, PSMC3IP, PTGS2, PTPN12, PTPRE, PTPRZ1, PXMP2, PYCR1, RAD51, REG1A, RELB, RFTN1, RGS16, RNASE3, RTN1, RXYLT1, S100A2, S100A7, S100A9, SCGB2A2, SDC1, SERPINB1, SERPINB2, SERPINB4, SERPINB5,
SERPINE1, SERPINE2, SFN, SFRP4, SIRPA, SLC20A1, SLC2A6, SLC7A11, SLK, SLURP1, SMAD1, SNAI2, SPHK1, SPINK5, SPP1, SPRR1A, SPRR1B, SPRR2B, SPRY4, SPTSSA, SQLE, SSBP2, TFPI2, THBD, THBS1,
THBS2, TIMM8B, TIPARP, TIPIN, TKTL1, TM4SF1, TMEM158, TNC, TNFRSF12A, TRIB1, TRIB3, TSEN2, TSPAN7, TUBB2A, TUBB2B, TYMP, UPP1, USP1, VCAN, VPS37B, VSNL1, ZFP36

Gene list: KW-2478
